Organism: Homo sapiens
Source: CM4AI KOLF21J CRISPRi Gene Perturbation Atlas, Harmonizome

Up-regulated genes (242):
SPTBN5, PLVAP, CCR3, SLC6A7, HUS1B, AQP10, DRD5, ZBED4, MARCHF11, ODAPH, EPGN, PIK3C2G, PDC, DNTTIP1, SLC22A10, CFAP20, DRC5, DMRTB1, FLRT1, UNC13C, TYW2, C2CD4B, ATP8B3, LTK, SNRPD2,
GPD1, WDR64, TCERG1L, ZNF141, PLIN1, SFRP5, IL40, MID2, RSPH4A, TUBB1, TMEM95, GRHL1, NXPE4, DMRTA2, CPLX3, CALHM5, MOXD1, CSF1R, TOPORS, MIA, CBFA2T3, ALPK1, TBPL2, KLK7, PLAAT2,
POM121L2, ENPP2, OR8D4, PCDHAC1, OPN5, PAX4, C8orf89, NECAP1, IL18R1, RS1, GOSR1, TMEM254, POTEI, CTSS, DUSP23, OPHN1, POU4F3, TM4SF20, HCN1, EZHIP, ZP1, DZIP3, NGB, CDCA7, HSPA1L,
CD22, GHSR, DCAF12L2, NMT2, C1QTNF9, TPH1, TBC1D3I, SPMAP1, TBC1D21, FMR1NB, COQ2, MEIOSIN, PECAM1, RTP4, CIMIP4, SLC38A3, SPATA22, HSPA6, HGD, SMCO2, ARPP19, ZNF506, SFXN3, SPATA31F3, C6orf118,
SMCO4, ASPDH, IDO1, REM2, SLCO1C1, TSPAN19, TFR2, RABAC1, C9orf57, ZNF500, IL1B, LONRF3, C7orf57, ARL17A, HTD2, ADRB1, NTRK1, COX7B, VXN, ZACN, NACA2, LMAN1L, ACSM2B, C6orf120, KLK5,
GPR83, FGFBP2, MYL7, RUFY3, AKR7A3, USP27X, SCLY, DCST1, ZG16, GAS2L2, ZG16B, LAMB1, AGR2, QRFP, CFAP95, HHATL, LMBR1, GLUL, DNAJB13, STPG3, IFITM2, SPDYE6, ZMYND12, GOLGA6L4, GFAP,
CRH, TNNI1, ZNF558, TNFRSF6B, CENPQ, TNKS2, SKI, ADGRF1, C1orf105, GADL1, PTGS1, ADPRM, CCDC197, ASCL5, GJB4, SERPINB2, ANXA8, SPATA9, ZDHHC13, ODAD2, MEP1A, DEFB109B, MEIS1, H2BC3, SPINK6,
SMPX, ACR, ERICH5, NHERF2, PCDHGA3, OR14A2, SIGLEC7, RELN, SLC46A2, NEUROD2, THEM5, KTN1, DCT, HPR, NBPF8, SPEF1, MIF, ADGRV1, GLYATL1B, PPARGC1B, C1orf232, MINAR2, OR2AG2, PQBP1, SLC9A3,
NCKAP1L, UVSSA, ZC3H11B, VWA7, RPS6KA3, GSTA2, CCN3, BHLHA15, TTC39A, NBPF1, DDX51, IL9R, P2RX2, RNASE9, GINS4, SFRP1, CPSF4, MUCL1, TMPPE, CFI, CATSPERH, CLDN6, HTRA3, MUC13, NHLRC1,
GIMAP4, OR51I2, ARHGDIB, C2CD2, NPPC, SIGLEC11, CLCA1, FPR2, PPEF2, TEX53, FCER1A, OR6F1, F2, MMP10, CRX, TMPRSS15, SLC25A31

Silenced gene: TM7SF3
